Organism: Rattus norvegicus
Source: Enrichr library DrugMatrix
Set type: genes differentially expressed in rat or human cells and tissues after a compound
Resource: https://ntp.niehs.nih.gov/drugmatrix/

Up-regulated or higher (308):
A2m, Aasdhppt, Abhd14b, Abhd2, Acad8, Acox2, Adh4, Adhfe1, Auh, Agxt2, Akap4, Akr1a1, Akr1c14, Akr1d1, Akr7a3, Alb, Amacr, Amfr, Ankrd46, Apoc1, Atp5f1a, Atp5f1d, Atp5pb, Azgp1, Bcap31,
Bnip3l, Bri3, Bsg, C13h1orf115, C1qa, C1qb, C1qc, C1s, C2, C3, C4bpa, C4bpb, C5h1orf50, C9, Calm3, Canx, Ccl22, Ccni, Ccz1, Cd1d1, Cd302, Cd63, Cd74, Cdc50a, Cdo1,
Cebpa, CES5, Cfi, Chpt1, Churc1, Cisd1, Cldn3, Clec4a3, Clp1, Clta, Clu, Cmc1, Cmpk1, Cnn3, Cnp, Cnpy3, Commd5, Cops4, Cops9, Copz1, Cp, Cpb2, Cpq, Cpt1a, Ctsc,
Ctsd, Cxcl1, Cxcl9, Cyb5a, Cyp1a2, Cyp2a2, Cyp2c11, Cyp2c6, Cyp3a18, Cyp3a23-3a1, Cyp3a9, Dcxr, Dnajc3, Dnpep, Dpys, Dus1l, Echdc2, Echs1, Eci3, Eef1b2, Eef2, Lbp, Eif3h, Eif5, Emc3,
Enpp2, Ephx1, Esd, Etf1, Etfb, Fahd1, Fbxo9, Fdft1, Fgb, Fgf2, Fkbp11, Fkbp1a, Fmo3, Fmo5, Ftcd, Fth1, Gabarap, Gcgr, Gjb1, Glod5, Glul, Glyatl2, Gmppa, Grhpr, Grn,
Gsap, Gsta2, Gstm1, Gucy1b2, Hacl1, Havcr1, Herpud1, Hibadh, Hmgb1, Hmgcs1, Hnrnpm, Hp, Hprt1, Hsbp1, Hsd17b2, Hsd17b6, HSD3B, Icam1, Idi1, Inhbe, Inmt, Isoc2b, Isyna1, Itih4, Jade1,
Jak3, Klf15, Pnp, Klkb1, Lamp1, Lamtor2, Lcn2, Lgals8, Lyplal1, Map2k5, Micos10, Mrpl28, Mrpl30, Mrps28, Msmo1, Mtarc2, Mxd4, Napa, Naxd, Ndfip1, Ndufaf8, Ndufb11, Ndufb5, Ninj1, Nipsnap3a,
Nit1, Nlrp6, Nme2, Nop53, Npc2, Nqo1, Nr1d2, Nr1h3, Nudt16l1, Oaf, Orm1, Os9, P4hb, Pabir1, Paox, Park7, Pbld1, Pccb, Pck1, Pcolce, Pdia3, Pecr, Pfdn1, Pgrmc1, Plac8,
Plbd2, Plin3, Plpbp, Pnpla2, Pon1, Pon2, Popdc2, Ppcs, Ppm1b, Ppp2cb, Prxl2b, Psenen, Psma6, Psmb4, Psmb7, Psme2, Pxmp2, Pyroxd2, Rab17, Rab5a, Rab5if, Rack1, Rarres2, Rbbp7, Rcl1,
Reep6, Retsat, RGD1564906, Rida, Rnase4, Rnaset2, Rnd2, Rnf130, Rpl29, Rpl6, Rps19, Rps8, Rpsa, RT1-Da, S100a9, Sc5d, Scp2, Sdcbp, Sdf2l1, Sdf4, Sdhd, Sec11c, Sec22b, Selenbp1, Selenof,
Selenoh, Selenop, Serp1, Serpina10, Serpina11, Serpina3n, Serpina7, Serping1, Slc19a2, Slc22a18, Slc25a10, Slc27a2, Slc37a4, Slc38a3, Slc38a4, Slc39a4, Slc40a1, Slco1a1, Slpi, Smim14, Smpdl3a, Snw1, Snx3, Sod2, Spcs3,
Srsf5, Ssna1, Stap2, Stat3, Stmn1, SULT1C1, Sult2a1, Swi5, Tacr1, Tmed2, Tmem134, Tmem150a, Tmem176a, Tmem205, Tmem248, Tmem256, Tmem98, Tprg1l, Tpsb2, Tram1, Trappc1, Tsen34, Txn1, Tyrobp, Ube2l6,
Ugdh, Ugp2, UGT1A6, Ung, Upb1, Uqcrh, Vdac3, Wsb2

Down-regulated or lower (292):
Adtrp Ppp1r3c Aldh3a2 Cpeb4 Znrf1 Rbis Fads1 Ehhadh Mif Eif4a1 Hadh Ethe1 Ppa1 Pgap6 Tfrc Slco2b1 RGD1565157 Uox Rnf19a Sult1e1 Nr0b2 Cdh1 Serpind1 Elp2 Slc16a1
Tln2 Fads2 Tmem14c Ldhal1 Cyp2c22 Prkd3 Rreb1 Otc Gldc Acadl Adh1c Mst1 Apoa1 Ergic1 Gnmt Coa5 Acsl3 Fbp1 Rpl10 Prodh2 Notch2 Spp2 G0s2 Pts Rhoa
Pah Ghdc Sigmar1 Katnbl1 Apoa5 Papss2 Acta2 Lcat Alcam Trap1 Lamp2 Rps10 Itm2c Rpl39 Pmvk Creg1 Sorbs2 Mbl1 Smad5 Nfib Ltbp4 Selenoi Rps15 Lypla1 Nrep
Pgrmc2 Hrg Usp38 Ube2b Mtarc1 Ttc13 Pdk4 Anpep Col4a1 Prph Slc25a30 Msl2 Fasn Dgat2 Rps20 Acy1 Mgst1 G6pc1 Acox1 Slc6a13 Kynu Pdlim1 Urah Rps17 Slc25a25
Ephx2 Psma4 Cycs Rraga Ppp3ca Sert1 Mdh2 Enpep Gda Gckr Gars1 Wbp2 Nipsnap1 Shmt2 Ces1c H1f0 Csad Cth Htra1 Zfhx4 Gamt Fh Slc10a1 Bola1 Sec23b
Apcs Mrps5 Itih3 Csde1 Acaa2 Acsl1 Acat1 Hao2 Anp32a Cxxc5 Avpr1a Arhgef19 Ibsp Me1 Klf6 F10 Cox7b C1qbp Tat Igfbp3 Acadm Atp5mc3 Dpyd Hspa8 Hacd2
Vps51 Rrbp1 Hmgcr Calm2 Gclc Atp1b1 Nedd8 Serpina3m Pemt Palm2akap2 Bkgd Alad Hspe1 Cox5a Tst Ca3 Cdkn1a Capn15 Btg2 Serpina3c Osgin1 Nudt4 Sparc Rpl23 Hmga2
Myh9 Crot Lman1 Srd5a1 Nfe2l2 LOC100125365 Chka Sar1b Adora3 Cbs Parp16 Rnf8 Pttg1ip Fmo1 Cideb Hspa5 Asic3 Cib2 Reln Ahcy Fetub Uqcrc2 Abcb11 Mgat3 Mat1a
Asgr2 Acsl4 Irf2bpl Gc Fabp1 RGD1565889 Ldha Nsdhl Clpx Lipc Fos Zfp36 LOC302085 Gadd45a Ppif Plg Tsku Ndufa3 Ubl3 Mal2 Psmb3 Serf2 RGD1561181 Fabp7 Cdc42
Bmal1 Gck Ttn Lamtor1 Atf3 Ndufa5 Apoe Atp5mc2 Apoa2 Adipor2 Slc34a2 Egfr Prdx1 Vtn Cyp17a1 Marchf6 Stt3b Tsc22d1 Zfp36l1 Nr1h4 Helz2 Rbp1 Secisbp2l Tmed9 Dars1
Plk2 Aadac Acly Psmc2 Rps6 Abi1 Cmbl Baat Sephs2 Tgoln2 Dnaaf9 Msrb1 Daam1 Rrp7a Cyp2e1 Pklr Kdelr2 Tmed7 Tubb4b Polg2 Tpt1 Gstt3 Nt5e Cyp4f6 Abcc6
Myadm Sub1 Gbe1 Gdi2 RGD1309362 Crem Pnrc1 Cyp2f4 Pcbp1 Khk Ndufb8 LOC685548 Atosa Slc38a2 Insig2 Lrp1 Stac3

Set: Rofecoxib-1550 mg/kg in Corn Oil-Rat-Liver-3d
